Gene set: GSE95688 7 V 3 GLUTATHIONE MOUSE
Species: Mus musculus
Database: Enrichr library RummaGEO DrugPerturbations 2025
Study: GSE95688
Set type: genes differentially expressed after treatment with a drug or compound
Resource: https://rummageo.com/

Up-regulated or higher (26):
Abca4, C1qtnf2, Ca2, Cabp5, Clrn1, Drd4, Fgf12, Frem1, Gfra1, KIAA1614, Lnp1, Manba, Mgst1, Pdhx, Pik3cg, Pm20d1, Ptprn2, Rap1b, Rbm3, Rtn2, Sec14l5, Sema3a, Tfap2a, Tmprss5, Tmtc1,
Trh

Down-regulated or lower (12):
Amz1, Cacnb3, Cdc7, Cpe, Dusp4, Espl1, Fam171a2, Fam237a, Hapln3, Myo18a, Nucb1, Rpl34
